Gene set: Methylprednisolone succinate_SK-MEL-2
Species: Homo sapiens
Database: Harmonizome dataset Tahoe Therapeutics Tahoe 100M Perturbation Atlas
Description: Methylprednisolone succinate perturbation in SK-MEL-2 cell line (Tahoe Therapeutics)
Set type: drug perturbation
Association: gene-drug perturbation associations by differential expression of gene following drug perturbation
Measurement: gene expression by RNA-seq

Increased expression (100):
FN1, NLGN1, FNDC3B, LSAMP, HSP90AB1, VIM, NRG3, HSP90AA1, SERPINA3, CHST11, HNRNPA2B1, DST, MSI2, IMMP2L, SLC39A11, SFTPA2, AGAP1, FLNB, PFKFB4, MSN, LINGO2, NOTCH2, BBX, RAD51B, SPTBN1,
RERE, PKM, NAV2, FMNL2, CTNNA1, PHLDA1, SPARC, AKAP12, PTK2, SEPTIN9, SETD5, KMT2E, PPFIBP1, CENPF, PRELID2, LRMDA, YEATS2, PCBP2, PTPRG, TBL1XR1, GBE1, LEF1, SMG1, CANX, MMP12,
P4HB, RBMS3, IGF2BP2, FHIT, LDHA, PTPN12, TPM3, ICAM1, ASPH, GALNT2, EGLN1, CDH13, PTPRM, SOX10, TNIK, CLIP4, MBNL1, POTEF, DIP2C, ATXN1, PITPNC1, SBF2, KCNQ5, CNKSR3, CTBP2,
MAML3, CADM1, BIRC6, PLOD2, SMAD3, ESYT2, CFAP20DC, EIF4G1, ENO1, EPB41L2, OGA, ITPR1, HIVEP2, TEAD1, SREBF2, EXOC4, NFE2L1, HNRNPU, HELZ, IGFN1, UBE2E2, PHF21A, ATP1A4, B2M, TAF15

Decreased expression (100):
HSPA5 EIF1 GAPDH TMSB10 FTL TPT1 RPL35A LOC112694756 MT2A TPTEP2-CSNK1E ARL6IP1 TXNRD1 ACTG1 RACK1 RPL4 RPLP1 VDAC1 RPL32 KLF6 MT1X IER3 WNT2B RPL36A RPS3 FBXL2
TP63 RPL34 ATF4 RPL31 ARF1 ANKRD1 EMP1 CXCL8 RPL38 RPS21 RPS24 RPLP2 SENP5 RPS4X RPL11 CD55 RPL23 ABL2 NPM1 MYL12A BLZF1 MAPK8 SELENOK EGR1 RPS5
YWHAB RPS6 HSP90B1 RPS19 RPL28 GARS1 RPS27A RALY SERINC5 RPL37A ZNF655 TMEM263 NPR2 POLR3D RRAS2 BZW1 AHNAK2 FADD DNAH14 SHTN1 TUBB4B MTAP RPS23 ACSL4 HNRNPAB
BDP1 ULK4 GNAS GPATCH8 KIAA0232 PMP22 RPS14 PNRC1 RSL1D1 WBP2NL CSTB RPS27 REEP3 RPL10A CD63 SMURF2 RIGI FRMD5 RPS29 CAVIN1 UBE2B RPS13 DCAF10 PLSCR1 OPHN1
